# Secreted Protease Adamts18 Extracellular GSE145680 1

Organism: Mus musculus
Source: Enrichr library RNAseq Automatic GEO Signatures Mouse
Set type: genes differentially expressed between conditions of a GEO RNA-seq study

Up-regulated or higher (250):
2310002L09Rik 2310022A10Rik 3425401B19Rik 4930503B20Rik 6430571L13Rik Abcb4 Acta1 Actn3 Adprhl1 Adss1 Alpk2 Ampd1 Ank1 Ankrd23 Ano5 Apoc2l Aqp4 Art1 Asb10 Asb11 Asb12 Asb14 Asb2 Asb5 Atp2a1
Atp2b3 B3galnt2 Best3 Bin1 Btg2 Cacna1s Cacnb1 Cacng1 Cacng6 Camk2a Camk2b Capn3 Casq1 Casr Cbfb Ccdc146 Ccdc43 Ccdc88a Ccng1 Cdh4 Cdkn2a Ceacam2 Ces2c Cfap74 Chrna1
Cimap1d Ciroz Ckm Clcn1 Cmya5 Cntn1 Cox6a2 Cpt1b Csrnp1 Cst6 Cuzd1 Ddit4l Des Dhrs7c Dmxl1 DUSP13 Dusp29 Eda2r Eef1a2 Egf Egr3 Eno3 Etnppl Eya1 Fbxo40
Fem1a Fgfbp1 Fgl1 Fhl1 Fhl3 Fitm1 Fkbp3 Glp2r Gm10051 Gm10182 Gm10293 Gm11353 Gm11645 Gm12416 Gm12537 Gm12751 Gm13750 Gm14682 Gm14730 Gm15280 GM15440 Gm16223 Gm19791 GM20499 Gm2539
Gm28455 Gm3200 Gm4962 Gm5507 Gm5819 Gm6741 Gm8116 Gm8172 Gm8424 Gm8493 Gm9057 Gm9797 Gpat2 Gpcpd1 Has2 Hif1an Hjv Hs3st5 Hspb3 Igfn1 Il12a Il13 Il1rapl2 Itgb1bp2 Jsrp1
Kbtbd12 Kcna7 Kcnc1 Klhl30 Klhl31 Klhl40 Klhl41 Mafa Ky Tbx1 Lmod3 Lrp2bp Lrrc2 Lrrc20 Lrrc30 Lrtm1 Lsmem1 Mdga1 Mef2c Mettl21c Mettl21e Mettl22 Mlf1 Mllt11 Mllt3
Mplkipl1 Mreg Myadml2 Mybpc2 Myf6 Myh4 Myl1 Mylk2 Mylk4 Mylpf Myo18b Myod1 Myom2 Myoz1 Mypn Narf Neb Neurl1a Nrap Nxph1 Obscn Pabpc4 Pcdhac1 Pde4d Pde4dip
Pfkm Pgam2 Pgk1 Phka1 Phtf2 Plcd4 Pld5 Plk3 Pou4f1 Ppp1r14c Prkag3 Ptp4a3 Pvalb Pygm Rad51b Rapsn Rgs2 RP24-560O24.2 Rpl17-ps5 Rpl3l Rps15a-ps3 Rragd Ryr1 Scn4a Scn4b
Scube2 Sim2 Slc16a3 Slc25a12 Slc4a7 Slco5a1 Smco1 Sms Smtnl2 Snai3 Spaca7b Srl Styxl2 Tafa3 Tasl2 Tcap Tcea3 Tfpi2 Tfrc Tigar Tmem233 Tmod4 Tnfaip3 Tnfaip6 Tnfrsf19
Tnnc2 Tnni2 Tnnt3 Tpbgl Tpm1 Trdn Trim54 Trim55 Trim63 Trpc2 Ttn Tuba4a Tuba8 Ube2d1 Usp15 Vash2 Vcp-rs Vmn2r-ps114 Wfikkn2 Xirp2 Xlr3a Xylt1 Yipf7 Zbtb33 Zfp960

Down-regulated or lower (250):
A630023A22Rik, AC244694.1, Adck5, Adrb1, Agps, Agtr1a, AI661453, Aloxe3, Ankrd24, Ano1, Apoc2, Aqp5, Arhgef19, Arhgef25, Arhgef26, Arhgef5, Artn, Atp2b2, Atp2c2, B3gnt3, Baiap2l1, BC030870, BC107364, Bcar1, Bglap3,
Camta1, Capsl, Caskin1, Casz1, Cbarp, Ccdc136, Ccdc162, Cd200, Cd200l1, Cd9, Cdc42bpg, Cdk18, Cep170b, Cfap221, Chmp4c, Chrm1, Chst9, Cited1, Cldn8, Col8a1, Colec11, Cracr2b, Cyp2b19, Ddr1, Dennd2b,
Dkkl1, Dlec1, Dlx5, Dnai1, Dtx3, Dusp4, E230025N22Rik, Ebf4, Efna1, Eml2, Epb41l4b, Ephb3, Eps8l2, F11r, Fads6, Fance, Fbf1, Fblim1, Fbxo44, Fcgbp, Fgfr2, Flrt3, Folr1, Frmpd4, Fxyd2,
Fxyd3, Gdap1l1, Gipc2, Gjb3, Glt28d2, GM10434, Gm10642, Gm15727, Gm17019, Gm17084, GM20390, Gm20662, Gm21083, Gm21190, Gm37240, Gm42878, Gm43720, Gm5345, Gm6063, Gm6939, Gm8113, Gm9821, Gpr26, Gprasp2, Grik3,
Gsdma2, H2ac18, Hc, Hcrtr1, Hhipl2, Hook2, Hoxb2, Hoxb3, Hyal3, Ifnlr1, Igkv4-53, Il11ra3, Insyn2a, Iqank1, Irf6, Irx1, Irx2, Irx3, Irx3os, Itprid1, Kazn, Kcnd2, Kcnh2, Kcnn2, Kdf1,
Kdg4-ps2, Klf1, Klhdc9, Krt18, Krt19, Krt42, Krt8, Lama5, Lmx1b, Lratd2, Lrfn1, Lrp13, Lrp4, Lrrc36, Lrrc71, Lrrtm3, Lurap1, Lypd3, Map7, Mdfi, Mfsd6, Mkrn3, Mlana, Mmp15, Msx2,
Mycbpap, Myh14, Nanp, Nck2, Ncr3-ps, Nectin2, Nectin4, Nhsl3, Nlgn2, Nr6a1, Ntn4, Ocln, Onecut3, Paqr6, Pcgf2, Pdzk1ip1, Pfn4, Pkdrej, Plekhd1, Plekhg6, Plxna3, Pnck, Ppil6, Ppp1r14d, Prlr,
Ptpn3, Ptprf, Pwwp2b, Qsox1, Rab6b, Rasef, Rassf6, Rgl3, Rgs22, Rgs9, Rhpn2, Ring1, Rnf225, RP23-325D10.3, RP24-152F23.5, RP24-160I20.1, Rpl15-ps3, Rtkn, Sack1h, Samd14, Scnn1a, Scnn1b, Scnn1g, Scube3, Sh3bgrl2,
Sh3bp4, Shb, Shroom1, Shroom3, Slc13a2, Slc16a11, Slc22a17, Slc26a8, Slc41a1, Slc44a4, Slc45a3, Slc5a5, Slc5a7, Slc6a7, Slc7a2, Slc9d1, Sox10, Sox12, Specc1, Speer4e1, Spint1, Spmip3, Srcin1, Ssh3, Sv2c,
Tacr3, Tbc1d2, TCTE3, Tead2, Tead3, Tfap2b, Tgfb3, Tjp2, Tlcd1, Tle2, Tmem184a, Tmem238, Tnk1, Tox3, Trpm4, Tspan9, Ttc16, Unc13b, Vill, Vsig10, Wwc1, Zbtb8a, Zcchc3, Zfp629, Zscan30

Study: GSE145680
